Centpropazine
Homo sapiens, Enrichr library LINCS L1000 Chem Pert Consensus Sigs

Set type: genes differentially expressed after treatment with a drug or compound
Resource: https://maayanlab.cloud/sigcom-lincs/#/Download

Up-regulated or higher (247):
IFRD2, SGCE, ACKR3, IGFBP5, CSNK1E, SCG5, SCD, ID1, CYTL1, SLC19A2, COL1A2, SOX9, MMP9, LUM, BMP5, S100P, SRPX, ITIH2, PDGFC, MRGBP, TUBA4A, KCNN4, SMARCA1, RUFY3, SNAP25,
CLGN, STEAP3, SLC14A1, PLXND1, NHERF1, CRISP3, PLXNC1, PDE4A, ENPP1, CSRP2, IL13RA2, CD83, COL9A2, DACT1, STK39, RRP12, FBN1, ANO10, IPO7, COL15A1, CTNNAL1, GPRC5C, BPI, GPM6A, MAP3K8,
NKX3-1, HHEX, ZKSCAN1, NELL2, AOPEP, ACD, DCN, SRC, PTGER2, HLA-DQA1, CLDN10, VAT1, COL4A6, PHLDA1, VDAC1, CSK, F5, CRKL, FBXO21, FGG, AHNAK2, IFITM1, CP, PSRC1, ZNF395,
CTNND2, PSCA, FGF13, KRT19, ABCC5, MSMB, AMPD3, SNAI2, SUSD4, PPP1R3C, IDI1, PLK2, DLK1, NR2F1, ROBO1, SLC16A6, GNAL, PAX6, CXCL13, AMIGO2, TFPI2, CAMSAP2, DNMT1, WASHC4, TMEM131,
COL6A3, SEMA3C, CGA, BAD, ATP2A3, SOWAHC, COL3A1, KAT6B, GSE1, PCNA, PIP, BEX1, COL4A5, STK26, P2RX5, SORL1, GALNT2, LSS, CDC20, NEFH, LOXL2, SLC5A6, JAG1, EXT1, CADPS2,
PLIN2, KRT23, S100A2, TMEM123, TESC, SLC6A8, SNX7, TIMP1, UGDH, FKBP1B, FN1, DHRS2, FAP, RAE1, NBEA, RNF128, MAPK1IP1L, MRPS12, BZW2, GPR88, ELP1, FST, MSMO1, NOP56, ACSL3,
ADRB2, IL4R, CHN1, CD40, HP, RTN1, OPN3, COL11A1, OSBPL10, MTA1, JAM2, ASPN, COL10A1, MAGEA6, SCARB2, SH3GL2, NPTX2, ANXA3, TOX3, AGL, MAGEA3, GALNT7, PARD3, POGK, INSM1,
PEG3, AMPH, TARBP1, DENND1B, MEIS2, FHOD3, PSD3, ITGAE, RORA, TBC1D9, FASN, L1CAM, BACE2, SQLE, LRRC15, PHLDA2, NXN, WIPF1, CISH, PAX5, GOLGA8A, TIMM9, CA12, RRAGA, TGFA,
MGLL, PLOD2, FBLN1, CAMK2N1, IFITM3, FBN2, TMSB15A, CLEC2B, NMU, CPE, SHB, SLC37A4, ORM1, CD44, P4HTM, HMGCS1, OSMR, MAGEA12, COL7A1, PNN, PPP3CA, SPOCK1, RHOBTB3, CTSK, SNX5,
PEG10, PIN1, PTPN13, ARG1, CEACAM8, PLAAT1, CDCA4, SUPV3L1, PLAU, REEP1, ADM, INSIG1, NID2, SNCA, F3, CPB2, ALB, NRP1, GATM, KYNU, PRSS21, MNT

Down-regulated or lower (245):
STAP2, LY96, SERPINB4, RPL35, SYNM, HPGD, TMEM140, ATP6V1D, STEAP1, BMP6, SPP1, WIF1, CXCL1, RPL29, IL13RA1, LAMC2, RESF1, P3H2, NPEPL1, ABCA3, KIAA0753, CTSG, DNAJB9, TST, CRYAB,
SMAGP, MX1, CDC42EP3, TPK1, GYPC, S100A9, MELK, RAD51AP1, RDH5, NTRK2, MT1M, CXCL3, CHP1, RCAN1, EDEM2, TAL1, CYTIP, DHRS7, CHRNA3, MAP7, WFDC2, MUC2, JCHAIN, CLIC4, CDC25B,
SEL1L3, PNMA8A, LRP4, NEU1, ACAA2, CXCL14, PF4, ZNF106, SPRR1B, CA2, AKTIP, TTC28, EMP1, TFPI, IGFBP2, HOXA1, NMB, C1RL, GBP2, COPS7A, SPRR1A, GAB2, IPCEF1, PLAC8, OXTR,
LGALS4, DUSP6, SMCHD1, TMPO, EEF1B2, KRT81, RPL36, TNFAIP3, CXCL6, IL32, SEMA6A, CDKN1B, CTSE, RBKS, SPRR3, TNFRSF11B, PNMA2, RCBTB2, LRP10, ID2, KCTD12, PCDH9, LACTB2, FASTKD5, SERPINA1,
TFF1, PPA1, RNASE6, PTX3, SRGN, POSTN, GTPBP8, MSANTD2, GABRP, RAMP1, TM4SF1, HAUS4, TLR4, MAP2K6, AREG, IRF7, PAK1, TPD52L2, XBP1, CX3CR1, F2RL1, MBP, PRPF4, SMAD3, ST6GALNAC2,
EMX2, HOXB7, SCAND1, PLBD1, CD14, TBC1D4, ADAT1, MIA, FLT3, CHAC1, IFT20, C2CD5, ADAM28, CHFR, LGALS3, SDC4, SHMT1, CHEK2, TUBB2B, SPRY1, SFTPB, PKIG, LAMP3, SFTPC, CDH1,
MAB21L2, FAM174B, EEF2, SLC33A1, COQ8A, ARL4C, SLC17A3, STC2, ITGB1BP1, RHOC, RPA2, PI3, SORBS1, MMP12, HPRT1, ANXA5, PODXL, FKBP11, DEPP1, ADD3, BIN1, NES, CST3, COTL1, ESR1,
OXCT1, PSAT1, ITGB7, ERAP1, ZW10, AKAP7, NXT2, EGR3, CEACAM6, CYB561, BAMBI, RPS4Y1, RGS4, MVP, RAB21, HSPA1A, ISG20, CCR2, TFF3, DEFB4A, FHL1, GALNT10, IGFBP3, HDAC9, CCL20,
ELANE, ERAP2, CDKN2C, CD59, HEBP2, DAXX, MSX1, KDM5A, SSBP2, S100A10, CXCL2, GSTP1, CRELD2, COL14A1, SPAG9, SPINK2, HSPB7, LXN, CDH2, C4BPA, AP2B1, GNAI1, RGS5, ICAM2, CXCL8,
PLAT, KLF4, BHLHE41, SNRNP25, AZU1, NMI, AKAP8, IGF1, HOXB2, HBB, CXCL5, KRAS, FOSL2, RIOK3, CCDC92, PXMP2, EDN3, GALNT11, IRS2, RNASE2
